etiocholanolone-4298
Homo sapiens, Harmonizome dataset CMAP Signatures of Differentially Expressed Genes for Small Molecules

Set type: small molecule perturbation
Association: gene-small molecule associations by differential expression of gene following small molecule perturbation
Measurement: gene expression by microarray

Increased expression (100):
- ABCB6 (ATP binding cassette subfamily B member 6 (LAN blood group))
- ADCK2 (aarF domain containing kinase 2)
- AHNAK (AHNAK nucleoprotein)
- AKR1C1 (aldo-keto reductase family 1 member C1)
- AP2B1 (adaptor related protein complex 2 subunit beta 1)
- AP5Z1 (adaptor related protein complex 5 subunit zeta 1)
- APBA1 (amyloid beta precursor protein binding family A member 1)
- APLP2 (amyloid beta precursor like protein 2)
- ARHGEF12 (Rho guanine nucleotide exchange factor 12)
- BAX (BCL2 associated X, apoptosis regulator)
- BBC3 (BCL2 binding component 3)
- CACNB1 (calcium voltage-gated channel auxiliary subunit beta 1)
- CAMK4 (calcium/calmodulin dependent protein kinase IV)
- CAMKV (CaM kinase like vesicle associated)
- CCNO (cyclin O)
- CCZ1 (CCZ1 vacuolar protein trafficking and biogenesis associated)
- CD4 (CD4 molecule)
- CD53 (CD53 molecule)
- CDK10 (cyclin dependent kinase 10)
- CITED1 (Cbp/p300 interacting transactivator with ED-rich tail 1)
- CTNNA3 (catenin alpha 3)
- CTSZ (cathepsin Z)
- DCHS1 (dachsous cadherin-related 1)
- DNMT3A (DNA methyltransferase 3 alpha)
- DPF3 (double PHD fingers 3)
- DZIP1 (DAZ interacting zinc finger protein 1)
- EMILIN2 (elastin microfibril interfacer 2)
- EPM2A (EPM2A glucan phosphatase, laforin)
- ERAP1 (endoplasmic reticulum aminopeptidase 1)
- ESR1 (estrogen receptor 1)
- FLJ11292
- FRY (FRY microtubule binding protein)
- FSCN3 (fascin actin-bundling protein 3)
- GHRHR (growth hormone releasing hormone receptor)
- GREB1L (GREB1 like retinoic acid receptor coactivator)
- HIF3A (hypoxia inducible factor 3 subunit alpha)
- HNRNPUL2 (heterogeneous nuclear ribonucleoprotein U like 2)
- IL1RN (interleukin 1 receptor antagonist)
- IL22RA1 (interleukin 22 receptor subunit alpha 1)
- IRF2BP1 (interferon regulatory factor 2 binding protein 1)
- ITPK1 (inositol-tetrakisphosphate 1-kinase)
- JUN (Jun proto-oncogene, AP-1 transcription factor subunit)
- KAT6A (lysine acetyltransferase 6A)
- KCNJ12 (potassium inwardly rectifying channel subfamily J member 12)
- KDM5A (lysine demethylase 5A)
- KIR3DX1 (killer cell immunoglobulin like receptor, three Ig domains X1 (pseudogene))
- KIRREL1 (kirre like nephrin family adhesion molecule 1)
- LARP7 (La ribonucleoprotein 7, transcriptional regulator)
- LATS1 (large tumor suppressor kinase 1)
- LMNA (lamin A/C)
- LPP (LIM domain containing preferred translocation partner in lipoma)
- MAP7D3 (MAP7 domain containing 3)
- MAPK10 (mitogen-activated protein kinase 10)
- MC1R (melanocortin 1 receptor)
- MCF2L (MCF.2 cell line derived transforming sequence like)
- MEGF9 (multiple EGF like domains 9)
- MFHAS1 (multifunctional ROCO family signaling regulator 1)
- MS4A1 (membrane spanning 4-domains A1)
- N4BP1 (NEDD4 binding protein 1)
- N4BP2L1 (NEDD4 binding protein 2 like 1)
- NEU3 (neuraminidase 3)
- NF1 (neurofibromin 1)
- NFATC1 (nuclear factor of activated T cells 1)
- NFIX (nuclear factor I X)
- NOP14-AS1 (NOP14 antisense RNA 1)
- NPY6RP (neuropeptide Y receptor Y6, pseudogene)
- NUCKS1 (nuclear casein kinase and cyclin dependent kinase substrate 1)
- PBX2 (PBX homeobox 2)
- PELI2 (pellino E3 ubiquitin protein ligase family member 2)
- PMFBP1 (polyamine modulated factor 1 binding protein 1)
- PPP3R1 (protein phosphatase 3 regulatory subunit B, alpha)
- PTPRR (protein tyrosine phosphatase receptor type R)
- PVT1 (Pvt1 oncogene)
- RAPGEF2 (Rap guanine nucleotide exchange factor 2)
- RASAL2 (RAS protein activator like 2)
- RASSF8 (Ras association domain family member 8)
- RBM5 (RNA binding motif protein 5)
- RET (ret proto-oncogene)
- RIN1 (Ras and Rab interactor 1)
- SCN10A (sodium voltage-gated channel alpha subunit 10)
- SEC23IP (SEC23 interacting protein)
- SH3BP2 (SH3 domain binding protein 2)
- SKI (SKI proto-oncogene)
- SLC2A5 (solute carrier family 2 member 5)
- SLC35E2A (solute carrier family 35 member E2A (pseudogene))
- SPIB (Spi-B transcription factor)
- SPTBN1 (spectrin beta, non-erythrocytic 1)
- STK16 (serine/threonine kinase 16)
- STRN3 (striatin 3)
- TANC2 (tetratricopeptide repeat, ankyrin repeat and coiled-coil containing 2)
- TIMELESS (timeless circadian regulator)
- TJP3 (tight junction protein 3)
- TNFAIP3 (TNF alpha induced protein 3)
- TPP1 (tripeptidyl peptidase 1)
- TRIO (trio Rho guanine nucleotide exchange factor)
- TTC38 (tetratricopeptide repeat domain 38)
- TTLL1 (TTL family tubulin polyglutamylase complex subunit L1)
- WSB1 (WD repeat and SOCS box containing 1)
- ZIM2 (zinc finger imprinted 2)
- ZSWIM1 (zinc finger SWIM-type containing 1)

Decreased expression (98):
ABHD17B, ABHD18, ADAM15, ANKFY1, ANP32A-IT1, ATP8B1, B3GNT4, BAHCC1, BRIP1, CARHSP1, CBL, CCDC106, CCDC7, CCDC71, CD82, CDKN2D, CDON, CEP295, CHM, CLDN11, CRMP1, DBR1, EGLN3, ELOA2, ENTPD5,
ETV7, EXOC5, FZD8, GINS4, GLS2, GNA13, GNL3LP1, GPR22, GTF2H3, GUSBP3, HDAC11, HELLS, IL33, ITIH2, KDM5C, KDM8, KLF3, KLHL25, LIG4, LRP2, LRRC37A3, LRRC61, MFSD11, MICOS10P1, MMP3,
MOSPD3, MTCP1, MTNAP1, NOL10, NXPH3, ODAD2, OR3A3, PAIP2B, PLEKHA2, PLEKHA6, PRB3, PROX1, PRRG4, PSAT1, PTK6, RGS17, SEC61A2, SERGEF, SGPP1, SOX21, SP1, SPRYD7, SUZ12P1, TENM1, TEP1,
TIMM50, TM4SF4, TMEM230, TRMT2B, ULBP2, VEZT, WDR4, XPNPEP3, XRCC2, YY2, ZBTB44, ZBTB6, ZFYVE21, ZNF222, ZNF227, ZNF264, ZNF334, ZNF426, ZNF611, ZNF652, ZNF711, ZNF721, ZW10
